Organism: Homo sapiens
Source: Harmonizome dataset LINCS L1000 CMAP Signatures of Differentially Expressed Genes for Small Molecules
Set type: small molecule perturbation
Association: gene-small molecule associations by differential expression of gene following small molecule perturbation
Measurement: gene expression by L1000 assay

Increased expression (63):
- HSPH1 (heat shock protein family H (Hsp110) member 1)
- GABPB1 (GA binding protein transcription factor subunit beta 1)
- HMOX1 (heme oxygenase 1)
- RELB (RELB proto-oncogene, NF-kB subunit)
- FOSL1 (FOS like 1, AP-1 transcription factor subunit)
- TNFAIP6 (TNF alpha induced protein 6)
- DNAJB1 (DnaJ heat shock protein family (Hsp40) member B1)
- HTATIP2 (HIV-1 Tat interactive protein 2)
- TGFBI (transforming growth factor beta induced)
- MT1F (metallothionein 1F)
- HSPD1 (heat shock protein family D (Hsp60) member 1)
- VEGFA (vascular endothelial growth factor A)
- CDKN1A (cyclin dependent kinase inhibitor 1A)
- MT1G (metallothionein 1G)
- KRT6A (keratin 6A)
- DDIT4 (DNA damage inducible transcript 4)
- AKR1C2 (aldo-keto reductase family 1 member C2)
- CEBPA (CCAAT enhancer binding protein alpha)
- MYC (MYC proto-oncogene, bHLH transcription factor)
- HSP90AB1 (heat shock protein 90 alpha family class B member 1)
- MT2A (metallothionein 2A)
- HSPA1A (heat shock protein family A (Hsp70) member 1A)
- ISG20 (interferon stimulated exonuclease gene 20)
- AKR1C1 (aldo-keto reductase family 1 member C1)
- GCLC (glutamate-cysteine ligase catalytic subunit)
- MT1X (metallothionein 1X)
- GCLM (glutamate-cysteine ligase modifier subunit)
- CRISPLD2 (cysteine rich secretory protein LCCL domain containing 2)
- LAMA3 (laminin subunit alpha 3)
- PHLDA2 (pleckstrin homology like domain family A member 2)
- ME1 (malic enzyme 1)
- TXNRD1 (thioredoxin reductase 1)
- HSPA6 (heat shock protein family A (Hsp70) member 6)
- DDIT3 (DNA damage inducible transcript 3)
- CBR3 (carbonyl reductase 3)
- SLC3A2 (solute carrier family 3 member 2)
- CD55 (CD55 molecule (Cromer blood group))
- JUN (Jun proto-oncogene, AP-1 transcription factor subunit)
- SEH1L (SEH1 like nucleoporin)
- AKR1C3 (aldo-keto reductase family 1 member C3)
- MT1HL1 (metallothionein 1H like 1)
- IER5 (immediate early response 5)
- SQSTM1 (sequestosome 1)
- SLC7A11 (solute carrier family 7 member 11)
- UPP1 (uridine phosphorylase 1)
- NAMPT (nicotinamide phosphoribosyltransferase)
- IFRD1 (interferon related developmental regulator 1)
- PLIN2 (perilipin 2)
- CTH (cystathionine gamma-lyase)
- HSPA8 (heat shock protein family A (Hsp70) member 8)
- MT1H (metallothionein 1H)
- HMGCS1 (3-hydroxy-3-methylglutaryl-CoA synthase 1)
- DUSP5 (dual specificity phosphatase 5)
- PIR (pirin)
- CTSL (cathepsin L)
- MT1M (metallothionein 1M)
- SPARCL1 (SPARC like 1)
- SMAD3 (SMAD family member 3)
- ADM (adrenomedullin)
- SERPINH1 (serpin family H member 1)
- FTH1 (ferritin heavy chain 1)
- 1060P11.3
- CEBPD (CCAAT enhancer binding protein delta)

Decreased expression (17):
- GATA2 (GATA binding protein 2)
- F2R (coagulation factor II thrombin receptor)
- PEG10 (paternally expressed 10)
- RGS2 (regulator of G protein signaling 2)
- MAGED1 (MAGE family member D1)
- NRIP1 (nuclear receptor interacting protein 1)
- LGALS3BP (galectin 3 binding protein)
- CXADR (CXADR cell adhesion molecule)
- SPARC (secreted protein acidic and cysteine rich)
- MACF1 (microtubule actin crosslinking factor 1)
- CD200 (CD200 molecule)
- B3GNT1
- SCNN1A (sodium channel epithelial 1 subunit alpha)
- TYRP1 (tyrosinase related protein 1)
- MEIS1 (Meis homeobox 1)
- SOX4 (SRY-box transcription factor 4)
- MXRA5 (matrix remodeling associated 5)

Set: BRD-A77467113_-666_HT29_6.0_h_10.0_um
